Organism: Mus musculus
Source: Enrichr library Gene Perturbations from GEO
Set type: genes differentially expressed after knockdown, knockout, mutation or overexpression of the named gene
Resource: http://www.ncbi.nlm.nih.gov/geo/

Up-regulated or higher (119):
Abcb4 Acacb Acadvl Acot13 Adamtsl4 Adhfe1 Adipor2 Alad Aldh6a1 Alpk3 Alpl Ank Ankrd2 Bckdhb Bcl6 Bdh1 Blcap C2cd2 Ccdc6 Cd200 Clec16a Cmbl Coq8a Crim1 Csrp3
Dach2 Dbndd2 Dcakd Ddit3 Desi2 Dgat2 Dusp26 E2f6 Ear12 Egln1 Egln3 Ephx2 Ets2 Fgf1 Fhl1 Fyco1 Fzd9 G0s2 Gm14325 GM19586 Gpr155 Gps2 Gsta4 Gstk1 H4c3
H4c8 Hk2 Hmgn5 Homer2 Hspa1l Iftap Kcna7 Kcnc4 Ldhb Lgalsl LOC100504128 LOC100505088 Lpl Magix Mapk12 Mlxipl Mpdz Myh14 Myh2 Myl2 Myl3 Myoz2 Nmnat1 Nos1 Nudt7
P2ry2 Padi2 Phc1 Phtf2 Pla2g12a Plbd1 Plin5 Polr1has Ppa2 Ppargc1b Ppp1r1a Rbfox1 Rbm38 Retnla Retsat Rhbdl1 Rhou Rnf10 Samd4 Satb1 Sdhb Selenbp1 Shank3 Slc22a29 Slc38a3
Slc41a3 Slc47a1 Smtnl1 Socs2 Sord Stau2 Tagln Tbc1d1 Tcea3 Tdg Tex2 Tspan12 Txnip Ung Upf3b Utrn Vwf Wdtc1 Xist

Down-regulated or lower (481):
Tkt, Rcn3, Ift27, Gpr137b-ps, Entpd2, Fcer1g, Reep5, Islr, Mustn1, Rbp1, Igf1, Col6a3, Hexb, Shisa5, Lgals3bp, Atp1b4, Slc4a7, Clec10a, S100a6, Glul, Sec24d, Hsd3b7, Slfn2, Ampd3, Rras2,
Ctsk, Ier3, Pltp, Rsu1, Ugdh, Maged2, Myh3, Igfbp4, Postn, Vim, Thrsp, Bzw1, Ifngr1, Olfml2b, Tnfaip8, Cd74, Ugt1a10, Bgn, Fcgr3, Inmt, H2-T23, Rab7b, Lsp1, H2-Aa, Ctsz,
Hexa, Arpc1b, Ptgr1, Lipa, Clic1, Ppic, Cstb, Ccl6, Myod1, Ncf2, Selenon, C1qtnf3, Mrc1, Calml4, Plxnb2, Fgl2, Mgp, Pak1, Rpl3, Fos, Col6a1, Rnf145, Amd1, Sat1, Ddx3y,
Gusb, Kdelr3, Hmgn2-ps1, Col5a1, Pla2g7, Ctsa, Prg4, Cfp, Igfbp6, Ifi27l2a, Rgs10, Anxa5, S100a10, Comp, Bicc1, Tceal8, Clec7a, Golim4, Arhgdia, Unc93b1, Slc25a5, Cebpa, Col1a1, Fabp5, Cd82,
Ckb, Fcgr2b, Ccnl1, Col14a1, Mmp12, Elovl1, Pgam1, Apoe, Tnnc1, Pld3, Ctss, Adam8, Eno1b, Gpx7, Stab1, Basp1, Tnc, Efemp2, Mpeg1, Cacng1, Serp1, Sh3bgrl, Evl, Anxa1, Ccn2,
Ms4a6d, Cfl1, Pgd, C1qa, Tmed3, Cks2, Serping1, Itgb2, Nid1, Mmp2, Pdgfra, Actc1, Lgmn, Rrad, Sec31a, Itga7, Fkbp7, Esyt1, Itgbl1, Mmp3, Ninj1, Tgfbi, Cyba, Serpinb6a, Lilrb4a,
Psmd8, Leprotl1, Col3a1, Hes6, Capn6, Mymk, Cd53, Spg21, Dnm3os, Mfap5, Tspo, Septin9, Emp3, Scpep1, Hsp90aa1, Fkbp2, Acot10, Crip1, Cdh11, S100a11, Qrich1, C1ra, C1qb, Zeb2, Syncrip,
Jpt1, Sln, Dap, Smox, Peg3, Ppib, Ftl1, Myh8, Tnnt1, Crtap, Capg, Lamp2, Ppia, Tnnt2, Col6a2, Rbm3, Clec4d, Ifi30, Tmsb10, Rap1b, Eif2s3y, Manf, Snx1, Myog, Olfml3,
Antxr2, Cacna2d1, Otulinl, Tubb2b, Tmem184c, Lcp1, P2ry6, Lox, Nucb1, Ppp4r1, Chil3, Trf, Cotl1, Ache, Rnh1, Tspan14, Suox, Pnp, Npdc1, Nipsnap3b, Gm11847, Sh3bgrl3, Erh, Tagln2, Ctsc,
Cpeb1, Spp1, H2-Eb1, Tnmd, E430024C06RIK, Ctsh, Akr1b8, Atp6v1a, Lum, Tnni1, Aspn, Nedd4, Abracl, Igf2, Elf1, S100a4, Tmem176b, Csf1r, Cd99, Tm6sf1, Skap2, Serpinb9, Limd2, Sytl2, Slc11a1,
Capn2, Cxcl14, Cd9, Serpina3n, Gprc5c, Arl6ip1, Ogn, Rnase4, Tmem38b, Rian, Klhl24, Gpx8, Mxra8, Mt1, Msn, Tmem37, Hspb1, Ifitm2, Jchain, Nt5c, Rhog, Ccl8, Psat1, Lyz1, Mt2,
Maged1, Ms4a6b, Cybb, Ankrd1, Vasp, Deptor, Pld4, Ecm1, Coro1a, Lama2, Emp1, Nol3, Ly86, Tuba1b, Rab8b, Tspan4, Azin1, Mcm6, B3galnt1, Naalad2, Bex1, Niban2, Pdia3, Efhd2, Tubb2a,
Cd55, Dusp14, Ighg2b, Ccdc80, Apod, Ms4a7, Spcs3, GM3601, C3ar1, Ftl2-ps, Chil4, Ifi211, Ms4a4d, Igkj1, Wdr1, Gadd45a, Cd52, Gpnmb, Pf4, Eif1a, Dynll1, Wipf1, Fcgrt, Pfn1, Fxyd5,
Mgat2, Fermt3, Snx2, Pde7a, Htra1, Atp2a2, Armh4, Cd84, Eef1a1, Dipk2a, Cxcr4, Gpx1, Ctsl, Serpinh1, Timp1, Nab2, Plekho1, Cd48, Svep1, Aspa, Anxa4, Eif4a1, Slc30a2, Arpc5, C1s1,
Trim35, Glipr1, Atp6v0e, Stat6, C1qc, Rrm2, S100a13, Errfi1, Vash2, Rcn1, Clu, C3, Ccl9, Kctd12, Rpn2, Cd68, Klhl5, Mmp14, Lgals3, Tubb5, Tubb2a-ps2, Thbs4, Lyz2, Myl4, Klf5,
Loxl1, Gamt, 1200015M12Rik, Fcgr1, Fndc1, Ube2c, Cd44, Metrnl, Map1lc3a, Lrp1, Angptl4, Axl, Thbd, Grn, Adgre1, Armcx2, Creld2, Slc38a4, Myl6, Fstl1, Clta, Hmgn3, Parp12, Pcolce, Plin2,
Ptx3, Tmem43, Clic4, Fbln2, Ptprc, Gga2, Sap30, Ywhaz, Cdkn1c, D17H6S56E-5, Alox5ap, Cbr2, Laptm5, Lmo2, Bst2, Serpinb1a, Timp2, Ddit4, Igh-VJ558, Mt3, Il10rb, Serpinf1, Lgals9, Abca1, Cdkn2d,
Mpp1, Lgals1, Cd302, Fli1, Gas1, Mest, H2ac23, Abi3bp, Pdpn, Tuba1a, Stk17b, Phlda1, Litaf, Ift122, AF251705, H2-Ab1, Thbs1, Ifi35, Col5a2, Cap1, Lrrn1, Gm8615, Gatm, Ebp, F13a1,
Fbln7, Anpep, Gadd45g, Tcirg1, Gltp, Ccl2, Vkorc1, Anxa7, Plac8, Lst1, Plagl1, Fap, Plek, Kpna2, Npc2, Chrna1, Tgfb1, Tubb6, Ctsb, Ifi205, Arhgdib, Dock2, Col1a2, Csrp2, Arfgap3,
Tmem106a, Sptlc2, Pnp2, Igkv12-46, Tyrobp, 3930401B19Rik

Set: Utrn OE mouse GSE7187 sample 1296
Study: GSE7187
